Organism: Mus musculus
Source: Enrichr library RNAseq Automatic GEO Signatures Mouse
Set type: genes differentially expressed between conditions of a GEO RNA-seq study

Up-regulated or higher (250):
0610030E20Rik, 2210017I01Rik, 6820431F20Rik, Actr2, Adam17, Adam23, Adamtsl1, Adgrg6, Ago3, Ahsa2, Amn1, Ankrd12, Ankrd16, Ankrd44, Ap4e1, Ar, Arglu1, Arid4a, Arid4b, Ascc3, Asxl2, Atad2b, Atp11c, Atrx, Bclaf3,
Bdp1, Bltp1, Braf, Brwd3, Btaf1, C3, Capn7, Capns2, Ccar1, Ccdc39, Ccdc8, Ccnl1, Ccnt2, Cd209c, Cd34, Cd46, Cdc27, Cep162, Cert1, Chd1, Chordc1, Clk1, Clk4, Cnot6, Cntrl,
Col26a1, Creb1, Crebbp, Cspp1, Cwf19l2, Dab2, Dcp2, Dhdh, Dmtf1, Dnai4, Emsy, Epha5, Epm2aip1, Ercc6, Ergic2, Esco1, Etnk1, Evc, Fubp1, G2e3, Gabpa, Gabpb2, Gm11870, Gm13722, Gm15154,
Gm17131, Gm17132, Gm20605, Gm21451, GM21897, GM21962, Gm26992, Gm3029, Gm42927, Gm43540, Gm45038, Gm45105, Gpr88, Hcfc2, Hltf, Hnrnph1, Hook3, Il6st, Impact, Ino80d, Ints6, Itsn2, Iws1, Jrkl, Kdm6a,
Khdc4, Kmt2d, Kmt5b, Krit1, Leng8, Lrrc8b, Luc7l2, Luc7l3, Lztfl1, Map3k2, Mapk8ip3, Marf1, Mast1, Mcpt2, Mdm2, Mdm4, Med1, Med13, Mindy2, Msantd2, Mterf3, Myo9a, Mysm1, Naa15, Nemf,
Nfat5, Nipbl, Nktr, Nopchap1, Nsd1, Nsd3, Nufip2, Ogt, Or1ab2, Or2y7, Otud4, Pacsin1, Papolg, Paxbp1, Pcmtd1, Pds5a, Phc3, Phf20l1, Pigm, Pikfyve, Pisd-ps2, Pnisr, Pnn, Ppig, Ppil4,
Ppp4r3b, Prdm11, Prl8a1, Prokr2, Prpf18, Prpf38b, Prpf39, Prpf4b, Ptprc, Pwwp2a, Ranbp2, Ranbp6, Rasa1, Rbbp6, Rbm25, Rbm27, Rbm39, Rbm4b, Rbm6, Rc3h1, Rc3h2, Resf1, Ric1, Rictor, Rlf,
Rlim, Rock1, Rsrc2, Safb, Safb2, Sbno1, Senp7, Septin7, Skil, Slc25a37, Sltm, Smc5, Smg1, Snapc3, Snrnp48, Socs4, Sp1, Spef2, Srek1, Srsf10, Srsf11, Ssb, Stx16, Suco, Suz12,
Sv2a, Svil, Taf1, Taok1, Tardbp, Tent4b, Tet2, Thoc2, Tmed5, Tmem170b, Tmem72, Tnks2, Tnrc6a, Top1, Tra2a, Trbj2-3, Trim39, Trmt13, Tsc22d2, Ttc14, U2surp, Ubn2, Upf2, Upf3b, Usp16,
Usp48, Uvssa, Vcpip1, Wapl, Washc4, Xpo1, Yod1, Ythdc1, Zbed6, Zbtb26, Zbtb6, Zc3h11a, Zc3h7a, Zcchc7, Zdhhc17, Zfc3h1, Zfp160, Zfp182, Zfp292, Zfp322a, Zfp329, Zfp445, Zfp62, Zfp654, Zfp950

Down-regulated or lower (250):
1110065P20Rik, 5033404E19Rik, Aar2, Abo, Adck2, AI837181, AI854703, Akt1s1, Alkbh6, Ascc1, Asl, Atg7, Atraid, Aurkaip1, Babam1, Bckdha, Bckdk, Bcs1l, Bnipl, Bola2, Btbd2, Casp14, Cd99l2, Cdc34, Cdpf1,
Cebpa, Cebpd, Cebpzos, Cers4, Chchd5, Chid1, Ciao1, Cldn14, Clpb, Coa6, Coasy, Commd5, Commd9, Coq4, Coq6, Cox7a2l, Cyp2c68, Cyp2d10, Cyp2f2, Dctpp1, Ddrgk1, Ddt, Ddx3y, Def8, Dglucy,
Dhrs7, Dipk1b, Dis3l2, Dap3, Dnal4, Dusp28, Ecsit, Edn2, Eef1akmt1, Eef2kmt, Eif2s3y, Eif3i, Eif3l, Emc10, Emc6, Emp2, Eno3, Eola1, Faap100, Fahd2a, Fstl4, Fxyd4, G6pc3, Gaa, Gdf15,
Get3, Gfer, Ggh, Gm10175, Gm19680, Gm2098, Gm29550, Gmpr, Gng11, Gphr, Grhpr, Gstm4, Gstt1, Gstt2, Gstz1, Gtf3a, Hexa, Hfe, Hgsnat, Hibadh, Hint2, Hmcn1, Hoxb13, Hoxd12, Hoxd13,
Hpn, Hs1bp3, Hsd17b10, Hyi, Ier2, Igsf8, Impa2, Ino80b, Insl5, Itih2, Itpa, Kdm5d, Khk, Kxd1, Lhpp, Lmo4, Lpo, Lrpap1, Lrrc24, Macrod1, Manbal, Mapkapk3, MARC2, Mcat, Mecr,
Med16, Med9, Mgmt, Mlycd, Mpnd, Mrpl11, Mrpl14, Mrpl15, Mrpl16, Mrpl17, Mrpl2, Mrpl23-ps1, Mrpl36, Mrpl39, Mrpl40, Mrpl44, Mrpl48, Mrps11, Mrps16, Mrps23, Mrps24, Mrps27, Mrps30, Mrps34, Mrps35,
Mrrf, Mt1, Mtln, Mtx1, Mzt2, Naglu, Naxe, Ndufaf2, Ndufb11, Nfu1, Nmnat3, Nosip, Nt5c, Ntpcr, Nudt14, Nudt3, Ost4, Oxa1l, Oxld1, Pcbd2, Pex11b, Pex39, Pfkm, Pgls, Pigs,
Ccn3, Polr1c, Polr1d, Polr2c, Polr2i, Ppt2, Prkag1, Psmb1, Ptgr1, Ptms, Pttg1, Pygb, Qars1, Rad23a, Rbks, Rims4, Rnf130, Rnf186, Rtraf, Rxylt1, Scand1, Sirt5, Slc35b2, Slc37a4, Slc46a1,
Slc5a6, Slc6a4, Smim30, Smim8, St8sia5, Stard3, Stim1, STRA13, Sval1, Syn2, Sytl1, Taf10, Tbc1d7, Tbcd, Tbl3, Tgm3, Thbs4, Thoc5, Thtpa, Tkfc, Tm2d3, Tmem106c, Tmem11, Tmem115, Tmem147,
Tmem161a, Tmem222, Tmem259, Tmt1a2, Tmt1a3, Tpd52l2, Tpgs1, Trim46, Tsen34, Tspan33, Tymp, Urod, Vps25, Vps72, Wdr45b, Wdr83os, Wfdc2, Wnt8b, Zbtb22, Zfp358, Zfp444, Zfp524, Zfp787, Zfp969, Zmat5

Gene set: Oxygenase Constrains Latent Anthelmintic GSE98850 1
Study: GSE98850
